# systemic lupus erythematosus DOID-9074 human GSE10325 sample 693

Organism: Homo sapiens
Source: Enrichr library Disease Perturbations from GEO
Set type: genes differentially expressed in disease samples or models against controls
Resource: http://www.ncbi.nlm.nih.gov/geo/

Up-regulated or higher (360):
ABHD17A, ACADVL, ACP5, ADA2, ADAR, ALDOA, ALOX5AP, ANP32E, ARHGEF3, ARPC2, ATP5MF, ATP6V0D1, AURKAIP1, B2M, BLOC1S5, BRD2, BST2, BTG1, BTN3A1, BTN3A2, BTN3A3, CAPN2, CAPNS1, CCL4, CCL5,
CCNC, CCND3, CCNL1, CCR7, CD14, CD164, CD38, CD3D, CD63, CD69, CD83, CD8A, CD8B, CD99, CDC42SE1, CELF2, CFL1, CHPT1, CHST15, CIB1, CIRBP, CLEC2B, CLEC2D, CMTM6, CNOT7,
COX5A, COX6C, COX8A, CR2, CTCFL, CX3CR1, CXCR4, CYBA, CYCS, DARS1, DDX60, DUSP1, DYNLT1, EDEM1, EDF1, EEF1D, EIF1, EIF1B, EIF2AK2, EIF2AK3, EIF3CL, EIF3L, EIF4A1, ELF1, EMP3,
ENO1, ENSA, ERBIN, ERH, FAM111A, FCN1, FKBP11, FTH1, GAPDH, GATAD2A, GBP1, GBP2, GCH1, GLRX, GLYR1, GNG5, GOLGA8H, GOLPH3, GPI, GRN, GSTK1, GZMA, GZMH, GZMK, H3-3B,
HBA1, HBB, HERC5, HERC6, HERPUD1, HIF1A, HLA-A, HLA-B, HLA-C, HLA-DQA1, HLA-DRB3, HLA-DRB5, HLA-E, HLA-F, HLA-G, HLA-J, HMGB1, HMGB2, HMGN1, HMGN3, HNRNPA1, HNRNPA1P10, HNRNPK, HOPX, HSP90B1,
HSPA5, ID2, IFI16, IFI30, IFI35, IFI44, IFI44L, IFI6, IFIT1, IFIT3, IFITM1, IFITM2, IFITM3, IGHA1, IGHA2, IGHG1, IGHV3-48, IGK, IGKC, IGKV1-5, IGKV1D-8, IGKV1OR2-108, IGLJ3, IGLL3P, IGLV1-40,
IGLV2-11, IGLV2-23, IL10RA, IL7R, INPP1, IRAG2, IRF1, IRF7, IRF9, ISCU, ISG15, ISG20, ITGB2, ITM2B, JCHAIN, KLF2, KLHL2, KLRK1, KPNB1, LAP3, LAPTM5, LDHA, LGALS1, LOC100133583, LOC100133862,
LOC728825, LPXN, LY6E, LY75, LYZ, MAN1A1, MAT2B, MATR3, METTL9, MIF, MIR1244-3, MKNK2, MLIP, MMADHC, MNDA, MORF4L1, MSN, MT1H, MT1HL1, MT2A, MTDH, MX1, MX2, MXI1, MYCBP2,
MYD88, MYLIP, MZB1, NDUFA1, NDUFA13, NDUFV2, NEK7, NELL2, NFKBIA, NKG7, NMI, NPC2, NPIPB5, NPM1, NUCKS1, OAS1, OAS2, OAS3, OGT, OPHN1, P2RX5, P4HB, PABPC3, PALM2AKAP2, PARP12,
PCNP, PDIA3, PFKP, PGAM1, PHF11, PIEZO1, PIM1, PIP4K2A, PKIG, PLAAT4, PLAC8, PLSCR1, PMAIP1, POMP, PPIA, PPIB, PPP1CC, PRDX1, PRDX4, PRF1, PRPF40A, PRR13, PSAP, PSMA1, PSMA6,
PSMB10, PSMB9, PSME1, PSME2, PTMA, PTPRC, RAP1A, RASGRP1, RESF1, RFTN1, RGS2, RNASET2, RPL13, RPL18, RPL21, RPL23A, RPL32, RPL39, RPL41, RPN2, RPS14P3, RPS15A, RPS17, RPS20, RPS29,
RPS3, RPS9, RSAD2, RUNX3, S100A4, S100A8, S100A9, SARAF, SAT1, SATB1, SCAF11, SCO2, SDF2L1, SEC61B, SEC61G, SELENOF, SELENOT, SEPTIN7, SEPTIN9, SERPINB6, SET, SF3B1, SH3BGRL3, SLC25A5, SMCHD1,
SNRPG, SORL1, SP110, SPCS3, SPG11, SRGN, SRRM1, SRRM2, SSR1, SSR4, STAT1, STAT3, SUB1, SUMO2, SUZ12, SYNE2, TAP1, TARP, TBX21, TCIRG1, TENT5A, THEMIS2, TLR7, TMA7, TMC6,
TMED9, TMEM123, TMEM258, TNFRSF14, TNFRSF1B, TPI1, TPT1, TRAPPC8, TRDV3, TRGC2, TRIM22, TUBA1B, TXNIP, TYROBP, UBA52, UBA7, UBB, UBC, UBE2L6, USP11, USP18, VAMP8, VOPP1, WARS1, XAF1,
XBP1, YARS1, YBX3, YPEL5, YWHAQ, YWHAZ, ZAP70, ZBTB38, ZFP36L2, ZNF91

Down-regulated or lower (240):
WDR82, ZNF721, HLA-DOB, LASP1, CD53, BLNK, RPS3A, CCNG2, SYPL1, RPS15, RPS8, DSP, CD24, LAT2, NCK2, HCLS1, RPS27A, ATP5PB, CHMP7, PLCG2, SRP9, SELL, IER2, BACH2, SEC62,
ICAM3, CCT4, CD79B, FCER2, PRKCB, GPX1, RALGPS2, KCNN4, NCF1C, POU2AF1, RPL30, PMPCB, DDX5, AKR1B1, TNFAIP8, NSA2, SPG7, NCF1, NUP43, SYNE3, ARHGDIB, IL4R, RPL6, HLA-DMA, BIRC3,
RPS14, RGL2, COCH, CD1D, PCBP1, HLA-DMB, PDLIM1, RPL12, LTA4H, GABBR1, RPL11, RPL35A, SRSF3, RPL35, UXT, HLA-DQB1, EIF3F, LBH, UBE2I, RPS26, RPL7A, LTB, DENND4B, CD52, RPS11,
EIF4A2, RNPS1, ARPC1B, DEFA3, EIF3H, RPL5, PARK7, NSUN5P2, RACK1, ATP5F1A, CRIP1, RUFY2, GOLGA8B, CHKB, TBC1D9, SERTAD2, CCR6, GSAP, RHOA, HSPA1A, RPL7, RPS2, FAU, SPIB, RPL15,
RPS7, HLA-DRB1, TRAF5, RGS19, ZNF160, IGLV1-44, RPL18AP3, ARPC5, ATP6AP1, ATP5F1B, BMS1, COTL1, EIF3D, CSNK1G2, PSMC5, RAN, RPL4, RLIM, DYNLL1, SLC35E2B, NSUN5P1, PTCD3, MYL12B, SEL1L3, RPS16,
SOD1, CD1C, HSP90AB1, UCP2, SWAP70, EIF3E, AIM2, UQCRH, RPL10A, TFRC, TCL1A, HSPA8, NEDD8, MXRA7, TUFM, DGKD, PI4KAP1, RPL13A, CBX7, RPS5, LAIR1, KDM7A, CLIC1, EEF1A1P9, ATP5IF1,
DAZAP2, POP5, LYL1, SLC25A6, SH3BP5, CD74, NOTCH2NLA, SNRPD2, DUSP22, FCMR, RPS18, KCMF1, ESYT1, RUBCNL, RPL37, ARHGAP17, NACA, S100A10, IST1, OSBPL10, IL2RG, ATP2A3, PFDN5, ATIC, DCXR,
RPL34, PTPN6, BIN1, EIF3K, HNRNPA2B1, SRP14, EXOSC8, NSUN5, CARS2, ACTR3, AHNAK, FCRL2, RPL13AP6, IGLC7, SNRPD3, RPL31, RTF2, EEF1G, RPS19, LY86, RPL3, SNX2, RPS6, CYAT1, EEF1B2,
ABLIM1, RPL17, EIF3I, NBPF15, VPS51, LRRFIP1, BLCAP, RPSA, FBL, SON, TMEM14B, SRSF7, ATP5PO, QARS, CDIPT, RPS23, HLA-DRB4, IMPDH2, IFNGR2, RPL24, OFD1, TOMM7, PFN1, CAP1, PPBP,
ARHGEF18, CDC16, RHOH, FTH1P5, MBD4, C11orf21, QRSL1, HLA-DRA, IGKV4-1, CD37, ARPC3, MAL, RPS13, NBPF14, DTX4

Study: GSE10325
